Organism: Homo sapiens
Source: Harmonizome dataset CMAP Signatures of Differentially Expressed Genes for Small Molecules
Set type: small molecule perturbation
Association: gene-small molecule associations by differential expression of gene following small molecule perturbation
Measurement: gene expression by microarray

Increased expression (98):
- PAIP2B (poly(A) binding protein interacting protein 2B)
- PRKDC (protein kinase, DNA-activated, catalytic subunit)
- SUGP1 (SURP and G-patch domain containing 1)
- ZMAT5 (zinc finger matrin-type 5)
- ABCG1 (ATP binding cassette subfamily G member 1)
- LRP6 (LDL receptor related protein 6)
- TBCD (tubulin folding cofactor D)
- CDKN2D (cyclin dependent kinase inhibitor 2D)
- RGCC (regulator of cell cycle)
- SMAD1 (SMAD family member 1)
- IKBKE (inhibitor of nuclear factor kappa B kinase subunit epsilon)
- PBXIP1 (PBX homeobox interacting protein 1)
- WDR76 (WD repeat domain 76)
- PLCG2 (phospholipase C gamma 2)
- RAD23B (RAD23 nucleotide excision repair protein B)
- SLC68A1 (solute carrier family 68 member 1)
- CTSF (cathepsin F)
- SUGCT (succinyl-CoA:glutarate-CoA transferase)
- INPP4A (inositol polyphosphate-4-phosphatase type I A)
- BTD (biotinidase)
- IGFBP2 (insulin like growth factor binding protein 2)
- PTCRA (pre T cell antigen receptor alpha)
- ANKRD1 (ankyrin repeat domain 1)
- POMT2 (protein O-mannosyltransferase 2)
- C3 (complement C3)
- HMOX1 (heme oxygenase 1)
- GPM6B (glycoprotein M6B)
- KCNMB4 (potassium calcium-activated channel subfamily M regulatory beta subunit 4)
- NUP160 (nucleoporin 160)
- HOOK1 (hook microtubule tethering protein 1)
- FBXO11 (F-box protein 11)
- APOLD1 (apolipoprotein L domain containing 1)
- MUC5B (mucin 5B, oligomeric mucus/gel-forming)
- P2RY6 (pyrimidinergic receptor P2Y6)
- PTCH1 (patched 1)
- KIR2DL1 (killer cell immunoglobulin like receptor, two Ig domains and long cytoplasmic tail 1)
- KAZALD1 (Kazal type serine peptidase inhibitor domain 1)
- EML2 (EMAP like 2)
- EGFR (epidermal growth factor receptor)
- TRABD (TraB domain containing)
- NRP2 (neuropilin 2)
- SLC16A7 (solute carrier family 16 member 7)
- CFAP69 (cilia and flagella associated protein 69)
- NCBP1 (nuclear cap binding protein subunit 1)
- SLC46A3 (solute carrier family 46 member 3)
- ETNK2 (ethanolamine kinase 2)
- REX1BD (required for excision 1-B domain containing)
- VGLL3 (vestigial like family member 3)
- PLCB3 (phospholipase C beta 3)
- ABCA7 (ATP binding cassette subfamily A member 7)
- SVIL (supervillin)
- PTPN14 (protein tyrosine phosphatase non-receptor type 14)
- GTF2A1 (general transcription factor IIA subunit 1)
- NPY6RP (neuropeptide Y receptor Y6, pseudogene)
- CEACAM4 (CEA cell adhesion molecule 4)
- IL11 (interleukin 11)
- PTK6 (protein tyrosine kinase 6)
- PLD3 (phospholipase D family member 3)
- AOC2 (amine oxidase copper containing 2)
- PNMA2 (PNMA family member 2)
- CDH7 (cadherin 7)
- IKBKB (inhibitor of nuclear factor kappa B kinase subunit beta)
- NOTCH4 (notch receptor 4)
- B3GAT3 (beta-1,3-glucuronyltransferase 3)
- TPMT (thiopurine S-methyltransferase)
- PEX11A (peroxisomal biogenesis factor 11 alpha)
- FBXL7 (F-box and leucine rich repeat protein 7)
- IGHMBP2 (immunoglobulin mu DNA binding protein 2)
- CDK9 (cyclin dependent kinase 9)
- NID1 (nidogen 1)
- MDM2 (MDM2 proto-oncogene)
- SULT1A2 (sulfotransferase family 1A member 2)
- ABCB11 (ATP binding cassette subfamily B member 11)
- MED28 (mediator complex subunit 28)
- OVOL2 (ovo like zinc finger 2)
- CTNS (cystinosin, lysosomal cystine transporter)
- FGFR1 (fibroblast growth factor receptor 1)
- RAD54L2 (RAD54 like 2)
- KCNAB1 (potassium voltage-gated channel subfamily A regulatory beta subunit 1)
- C14orf93 (chromosome 14 open reading frame 93)
- ZNF573 (zinc finger protein 573)
- PI4K2A (phosphatidylinositol 4-kinase type 2 alpha)
- WSB1 (WD repeat and SOCS box containing 1)
- WWOX (WW domain containing oxidoreductase)
- SMG6 (SMG6 nonsense mediated mRNA decay factor)
- EFNA3 (ephrin A3)
- CCDC71 (coiled-coil domain containing 71)
- ZFP36L1 (ZFP36 like 1 zinc finger CCCH-type)
- COL8A2 (collagen type VIII alpha 2 chain)
- PTK7 (protein tyrosine kinase 7 (inactive))
- ZC2HC1C (zinc finger C2HC-type containing 1C)
- MYL4 (myosin light chain 4)
- NCBP3 (nuclear cap binding subunit 3)
- HLCS (holocarboxylase synthetase)
- COX4I1 (cytochrome c oxidase subunit 4I1)
- OCLM
- SIX2 (SIX homeobox 2)
- ATXN2L (ataxin 2 like)

Decreased expression (99):
- MAD1L1 (mitotic arrest deficient 1 like 1)
- CDKL3 (cyclin dependent kinase like 3)
- DDX31 (DEAD-box helicase 31)
- SENP2 (SUMO specific peptidase 2)
- BEX1 (brain expressed X-linked 1)
- TLN1 (talin 1)
- FOXN2 (forkhead box N2)
- ZNF442 (zinc finger protein 442)
- LMO7 (LIM domain 7)
- CCDC88C (coiled-coil and HOOK domain protein 88C)
- HOOK2 (hook microtubule tethering protein 2)
- URM1 (ubiquitin related modifier 1)
- MOXD1 (monooxygenase DBH like 1)
- ZDHHC14 (zDHHC palmitoyltransferase 14)
- MRPL2 (mitochondrial ribosomal protein L2)
- ERCC2 (ERCC excision repair 2, TFIIH core complex helicase subunit)
- PKN1 (protein kinase N1)
- ALKBH4 (alkB homolog 4, lysine demethylase)
- C5 (complement C5)
- SOX12 (SRY-box transcription factor 12)
- SLC1A5 (solute carrier family 1 member 5)
- PTCD2 (pentatricopeptide repeat domain 2)
- BGLAP (bone gamma-carboxyglutamate protein)
- CHKB (choline kinase beta)
- CD70 (CD70 molecule)
- AMT (aminomethyltransferase)
- DSPP (dentin sialophosphoprotein)
- IL11RA (interleukin 11 receptor subunit alpha)
- RAC3 (Rac family small GTPase 3)
- ACTG2 (actin gamma 2, smooth muscle)
- NLGN1 (neuroligin 1)
- DHX8 (DEAH-box helicase 8)
- PIGZ (phosphatidylinositol glycan anchor biosynthesis class Z (Gwada blood group))
- TMEM242 (transmembrane protein 242)
- IFT56 (intraflagellar transport 56)
- DDIT3 (DNA damage inducible transcript 3)
- GJC1 (gap junction protein gamma 1)
- XAB2 (XPA binding protein 2)
- ULBP2 (UL16 binding protein 2)
- SPATA2L (spermatogenesis associated 2 like)
- MACO1 (macoilin 1)
- ZNF34 (zinc finger protein 34)
- ZNF675 (zinc finger protein 675)
- THBS3 (thrombospondin 3)
- IRF1 (interferon regulatory factor 1)
- MEIS1 (Meis homeobox 1)
- ZNF862 (zinc finger protein 862)
- CISH (cytokine inducible SH2 containing protein)
- BATF3 (basic leucine zipper ATF-like transcription factor 3)
- ALDH3A1 (aldehyde dehydrogenase 3 family member A1)
- PCDHGB5 (protocadherin gamma subfamily B, 5)
- SLC35H1 (solute carrier family 35 member H1)
- ACAD10 (acyl-CoA dehydrogenase family member 10)
- DCAF17 (DDB1 and CUL4 associated factor 17)
- PLCD1 (phospholipase C delta 1)
- FSD1 (fibronectin type III and SPRY domain containing 1)
- BTF3P12 (basic transcription factor 3 pseudogene 12)
- RPGR (retinitis pigmentosa GTPase regulator)
- DGCR11 (DiGeorge syndrome critical region gene 11)
- POLR3D (RNA polymerase III subunit D)
- TUBA4B (tubulin alpha 4b)
- NFKBIE (NFKB inhibitor epsilon)
- PDK1 (pyruvate dehydrogenase kinase 1)
- LY6E (lymphocyte antigen 6 family member E)
- NHEJ1 (non-homologous end joining factor 1)
- CDADC1 (cytidine and dCMP deaminase domain containing 1)
- EDEM2 (ER degradation enhancing alpha-mannosidase like protein 2)
- CDC42EP1 (CDC42 effector protein 1)
- ONECUT2 (one cut homeobox 2)
- RIBC2 (RIB43A domain with coiled-coils 2)
- DNAJC3 (DnaJ heat shock protein family (Hsp40) member C3)
- B4GALNT1 (beta-1,4-N-acetyl-galactosaminyltransferase 1)
- H2AC17 (H2A clustered histone 17)
- RBFOX1 (RNA binding fox-1 homolog 1)
- TSSC4 (tumor suppressing subtransferable candidate 4)
- TUBA3C (tubulin alpha 3c)
- IFNAR1 (interferon alpha and beta receptor subunit 1)
- RNPEPL1 (arginyl aminopeptidase like 1)
- CCNL2 (cyclin L2)
- NOTCH1 (notch receptor 1)
- ST6GALNAC2 (ST6 N-acetylgalactosaminide alpha-2,6-sialyltransferase 2)
- MID1IP1 (MID1 interacting protein 1)
- TIAM2 (TIAM Rac1 associated GEF 2)
- PDGFRL (platelet derived growth factor receptor like)
- TAGLN3 (transgelin 3)
- GAL3ST4 (galactose-3-O-sulfotransferase 4)
- CDC45 (cell division cycle 45)
- PCSK7 (proprotein convertase subtilisin/kexin type 7)
- HLX (H2.0 like homeobox)
- KCTD7 (potassium channel tetramerization domain containing 7)
- CALCOCO1 (calcium binding and coiled-coil domain 1)
- FAM50B (family with sequence similarity 50 member B)
- CINP (cyclin dependent kinase 2 interacting protein)
- BACH2 (BACH transcriptional regulator 2)
- HIKESHI (heat shock protein nuclear import factor hikeshi)
- ZNF358 (zinc finger protein 358)
- RPE (ribulose-5-phosphate-3-epimerase)
- ZNF324 (zinc finger protein 324)
- STIM1 (stromal interaction molecule 1)

Gene list: clebopride-6311
